Gene set: 28d TBF
Species: Rattus norvegicus
Database: Enrichr library TG GATES 2020
Set type: genes differentially expressed in rat or human cells and tissues after a compound
Resource: https://toxico.nibiohn.go.jp/english/

Genes (579):
2610008E11Rikl, Abcb1a, Abcb6, Abcc3, Abcc4, Abcc6, Abhd2, Abhd4, Abhd5, Acad11, Acad9, Acat1, Acat2, Acmsd, Aco1, Aco2, Acot1, Acot12, Acot2, Acot3, Acot4, Acot7, Acot8, Acot9, Acp5,
Acsl3, Acsm2, Acy3, Acyp2, Adam22, Adamts5, Adgre1, Adgrg2, Adgrv1, Adh4, Adig, Adss1, Aen, Aff1, Agtpbp1, Ahctf1, Aif1, Aig1, Akr1b15, Akr7a3, Aldh1a1, Aldh1a7, Aldh1b1, Aldh1l2, ALDR5,
Alox15, Ano7, Anxa3, Anxa7, Ap1s2, Apbb3, Apoa4, Apoc2, APOO-PS, App, Aqp11, Aqp7, Por, Arhgap9, Arhgef7, Arih1, Arpp19, Asb5, Asl, Asns, Aspg, Atf5, Atl3, Atp1a1, Atp5if1,
Atp6ap1l, Atxn1l, Atxn7l1, Axl, AY036118, B2m, B3gnt2, Bbs2, Bcar3, Bcat2, Bcl6b, Bdh2, Bhlhe40, Bmp8a, Bola3, Btg2, C11h21orf91, C1qa, C1qb, C1qc, C1rl, C1S1, Ca2, Calr3, Capg,
Caprin1, Cav2, Ccl5, Ccl6, Ccnl2, Cd163, Cd200r1l, Cd276, Cd53, Cd5l, Cd68, Cd74, Cdca7, Cds2, Cemip, Cep152, Cep76, Cers6, Ces1d, Chchd6, Chchd7, Chd1l, Chd7, Chrna2, Chsy1,
Cidea, Clec14a, Clec4a3, Clec4f, Cltb, Cmbl, Cmc1, Cmtm6, Cmya5, Col5a2, Col6a3, Comtd1, Coq10a, Coq10b, Coq5, Coro2a, Cotl1, Cpsf6, Cpt2, Crat, Creg1, Creld1, Crem, Crot, Crybg2,
Cryl1, Crym, Csf1r, Csrp1, Ctf1, Ctla2a, Ctps2, Ctss, Cxcl1, Cxxc1, Cybb, Cyfip2, Cyp1a1, Cyp1a2, Cyp26a1, Cyp2d4, Cyp2j4, Cyp2t1, Cyp3a9, Cyp4a1, Cyp4a3, Cyp7a1, Cystm1, Dab1, Dact2,
Ddah1, Ddit3, Decr1, Decr2, Dhdds, Dhx36, Dio1, Dusp1, Dusp6, Dut, Ech1, Echdc1, Eci1, Eci2, Ecpas, Eeig1, Egr1, Ehhadh, Eif2ak2, Eif2b3, Elapor1, Elovl6, Eml4, Enc1, Entpd5,
Epb41l1, Epcam, Ephx1, Eppk1, Erg28, Ermp1, Etfbkmt, Etl4, Evl, Extl1, Fabp7, Fam117b, Fam13b, Fam149a, Fam204a, Fbxo33, Fbxo46, Fcer1g, Fcgr3a, Fcna, Fech, Fgd2, Fgf1, Fgfr4, Fgl2,
Flii, Fmo3, Foxp2, Fyb1, G0s2, G6pc2, Gadd45g, Gas6, Gbgt1, Gbp2, Gbp7, Gcdh, Gclc, Gclm, Gde1, Glyatl2, GM14744, Gnai3, Gnat3, Got1, Gpld1, Gpr108, Gpx2, Gramd2b, Grin2c,
Gsr, Gsta3, Gstm4, Gtf2h1, Gzma, Hadha, Hadhb, Hao2, Hck, Hdc, Hexim1, Hfe, Hhex, Hibch, Hivep1, Hlcs, Hmgcl, Hmgn3, Hmmr, Hprt1, Hsd17b2, Hsd17b7, Hsdl2, Htatip2, Hyal3,
Iars2, Ica1, Icoslg, Id4, Idh2, Idi1, Ier2, Ifit2, Ifit3, Ifitm1, Ifngr1, Igll2, Il17ra, Il7r, Immt, Impa2, Inhba, Inhbe, Ipo5, Irf7, Irf9, Isg15, Itgal, Itgb2, Itih1,
Jam3, Jun, Junb, Kif26b, Klf10, Klrg1, Kmt2e, Krt79, Kxd1, Laptm5, Lgals3bp, Lgsn, Lima1, Lipc, LOC100910973, LOC100911030, LOC100912093, LOC102546784, LOC102547700, LOC102554398, LOC102555400, LOC134484068, LOC684841, Lox, Loxl2,
Lrp5, Ltbp4, Ltc4s, Ly6e, Lyplal1, Mafb, Mal2, Maoa, Marveld1, Mcrip2, Me1, Mgat4b, Mgll, Mgst2, Mid1ip1, Miox, Mipep, Mlec, Mmgt1, Mmp2, Mnd1, Mpzl2, Mrpl49, Mrpl50, Mrps27,
Ms4a6a, Msh3, Msi2, Msmo1, Mterf2, Mtmr7, Mup4l1, Myo7b, Mysm1, Nap1l1, Nat8, Nbn, Nceh1, Nectin3, Nfat5, Nfe2l1, Nfyb, Nim1k, Nipal2, Nol3, Nox4, Nqo1, Nrep, Oaf, Oas1a,
Obp3, Ogt, Olr59, Osgepl1, Papss2, Paqr9, Pck1, Pclaf, Pcp4, Pdcl3, Pdgfrb, Pdha1, Pdk1, Pex11a, Pex19, Phgdh, Phlda3, Pik3ap1, Pik3c2g, Pip4p2, Pklr, Pla2g4a, Pld4, Plin2, Pls3,
Plscr1, Pnisr, Pnn, Poteml2, Ppcs, Ppm1k, Ppp1r14a, Ppp1r15a, Ppp2r1b, Pptc7, Prcp, Prdx6-ps2, Prkab1, Prkcb, Prlr, Prodh1, Prss32, Prune2, Psat1, Psma1, Psma7, Psmb8, Psmd14, Pspc1, Ptgs1,
Ptprb, Ptprc, Ptprf, Ptprk, Ptprm, Ptprn2, Pxdn, Pygl, R3hdm2, Rab30, Raph1, Rbm15, Rbm39, Rbm5, Rbp1, Rbp7, Rcan1, Rcan2, Rdh5, Reep6, Rexo2, Rexo4, Rgs10, Rgs3, Rhof,
Rnaseh2b, Rnf138, Rnf144b, Rogdi, Rsbn1, RT1-Ba, RT1-Da, Rt1-ec2, RT1-S3, Rtn4, Rtn4rl2, S100a6, Sbspon, Scpep1, Sds, Sephs2, Serpina7, Sesn2, Sez6, Sgk1, Shb, Siglecf, Sik2, Slc13a4, Slc16a6,
Slc22a5, Slc22a8, Slc25a15, Slc25a20, Slc25a25, Slc25a37, Slc27a5, Slc29a1, Slc2a2, Slc2a5, Slc35e3, Slc38a3, Slc3a2, Ca1, Slc43a1, Slc44a4, Slc4a4, Slc6a6, Slco1a4, Slco1a6, Slfn2, Slfn3, Slfn5, Smim1, Snx10,
Snx14, Spg7, Spin2b, Spink1, Spmip11, Spsb4, Sqle, Sri, Srsf9, Srxn1, St6galnac4, Stac3, Suclg1, Sugct, Sult2a6, Sun2, Sv2b, Syne2, Taf4b, Tango2, Tbl1x, Tef, Terf1, Tfap4, Tfrc,
Tgfa, Thnsl1, Tifa, Tifab, Timm10b, Timm21, Tiparp, Tk1, Tkfc, Tkt, Tle3, Tmed3, Tmem127, Tmem14c, Tmem150c, Tmem163, Tmem184c, Tmx4, Tnfaip8l1, Tnfrsf12a, Tob1, Tor1b, Tor3a, Trak1, Trappc6a,
Trhde, Tsc22d1, Tstd1, Tstd3, Tusc3, Ugdh, Uggt1, Ugt2a1, Ugt2b1, Ugt2b34, Ugt2b34l1, Uqcc6, Vnn1, Vps37b, Vwa8, Wfdc3, Wipf1, Wsb1, Wwc3, Xrn1, Ypel3, Zbtb20, Zdhhc2, Zdhhc23, Zfhx4,
Zfp758, Zmym5, Znhit6, Zwint
